Effectively Progress Rapalog Impairment GSE102246 1
Homo sapiens, Enrichr library RNAseq Automatic GEO Signatures Human

Study: GSE102246
Set type: genes differentially expressed between conditions of a GEO RNA-seq study

Up-regulated or higher (250):
ABCC6, AC008810.1, ACADS, ACSS1, ACSS2, ADH1C, ADH6, ADRA2A, AFP, AHCYL2, AKR1C1, AKR1C2, AL135745.1, ALDH1A1, ALDOB, ALPI, ANPEP, AOC1, AP5M1, APOBR, APOH, APOL6, ASTE1, ATG13, ATP6V0A1,
BCAS1, BEST4, BIRC3, BLNK, BMP2, BTNL3, BTNL8, C7orf57, CA12, CA7, CALML4, CAPN6, CASP7, CASTOR3P, CASZ1, CBX7, CCDC34, CCL28, CCNYL1, CCPG1, CDX2, CEBPG, CES3, CFB, CHFR,
CHKA, CLCN5, CLINT1, CNDP2, CRAT, CROT, CRYL1, CTAGE8, CTSS, CTXN1, CYFIP2, CYLD, CYP2C8, CYP2C9, CYP4F12, CYP4F24P, DBP, DCAF12, DCAF6, DDC, DEGS2, DHRS1, DHRS11, DHRS12, DMBT1,
EPB41L5, EPHX2, ETNK1, EVI5L, FABP2, FAM3D, FAM47E, FMO5, GALM, GATM, GCNT1, GK, GPA33, GPD1, GPR160, GPT, GSKIP, GUCA2B, GYG2, GZF1, HIP1R, HMGCS2, HNF4G, HSD17B7P2, IFT172,
IFT27, INPP4A, KDM4A, KLC4, KRT20, LDHD, LGALS4, LIG4, LIMA1, LRRC31, MAB21L4, MAPK9, MAPKAPK2, MARCHF2, MARCHF3, MBOAT2, MEP1B, METTL4, MGAM2, MICAL2, MIGA2, MLXIPL, MLYCD, MOB3B, MOGAT2,
MPP2, MSMB, MXD4, MYO6, NAPSA, NAPSB, NBPF14, NBPF19, NCMAP, NDRG2, NHS, NOTCH2, NOX1, NR1D2, NR1H4, NR1I2, NRARP, NUDT16, OLFM4, PANK1, PAPSS2, PBLD, PCGF5, PCYOX1L, PDCD4,
PDX1, PER1, PER3, PFKFB2, PGCKA1, PHB1P9, PIK3IP1, PIK3R3, PINK1, PITPNA, PLCE1, PLCH1, PLXNC1, PMEL, PPP2R5B, PRKAG2, PRR15L, PTPN18, PURB, RALGPS1, RANBP6, RAP2B, RCAN3, REN, RFX5,
RHOV, RMND5A, RNASE1, RNASE6, RNF186, RP11-134E15.2, RP11-504P24.3, RPS6KL1, RSPH1, RSRP1, SACK1F, SAP30L, SELENOO, SERPINA6, SESN2, SGK2, SI, SIDT2, SIRAL1, SLC17A4, SLC22A5, SLC25A20, SLC26A2, SLC35G1, SLC36A1,
SLC38A11, SLC38A9, SLC44A4, SLC46A3, SLC6A7, SLC71A2, SMARCA2, SMIM14, SMPD3, SPHK2, SPIB, SRI, STAG3, STARD5, STK38, STOM, SULT1A3, SULT1E1, TAC3, TBL1X, TDRKH, TEF, TIGD6, TJP3, TMEM254,
TMEM8B, TMT1A, TP53INP1, TRANK1, TRIM3, TRIM31, TSPAN7, TSPYL1, TYW2, UGT2A3, UGT2B17, USP12, VSIG10, VTCN1, WDTC1, WIPI2, WNK2, ZBP1, ZBTB48, ZER1, ZFP36L2, ZFTRAF1, ZNF219, ZNF707, ZNF76

Down-regulated or lower (250):
ABCB9, AKAP12, APP, AREG, ARHGAP29, ARHGEF1, ARL4C, ASPH, ASPN, AVEN, B3GALNT1, B4GALNT1, BACH1, BCL2L1, BMP6, BRIX1, C2CD4A, CALD1, CALR, CAMK1, CATSPER1, CAV1, CAVIN2, CCN1, CDT1,
CEMIP, CHEK1, COL6A3, COL7A1, COPS2, CORO2B, CRYZL1, CTHRC1, CXCL8, CYTH4, DAB2, DGKG, DHX15, DLAT, DLL4, DNAH14, DNAJB9, DPH5, DTL, DUSP4, DUSP6, DVL1, ECM1, ECT2, EEF1A1,
EEF1A1P19, EEF1A2, EFEMP2, EIF2A, EIF3E, EIF3I, EIF4B, EPC1, EPHA2, EPHA4, EPHB6, EREG, ERRFI1, ESYT1, F2, F2RL1, FA2H, FAM216A, FAM86B1, FASLG, FBN2, FERMT1, FGF18, FHL2, FHL3,
FKBP10, FLNA, FOXL1, FRMD3, FXR1, GNL3, GRK5, H1-0, HAS2, HAUS4, HMGA1, HNRNPA1, HNRNPDL, HNRNPR, HPSE, HSP90B1, HSP90B2P, HSPA6, HSPD1, HTR2A, ICAM1, IFNGR2, IFRD1, IGFBP6, IL12RB2,
IMPDH2, IPO7, IRS2, ITGA10, ITGB1, JAG1, KCNF1, KDR, KIAA0040, KIRREL1, KLHL21, LAMA3, LAMA4, LAMB3, LAMC2, LAT2, LCK, LDLR, LEO1, LETM2, LMAN1, LPAR3, LRRN2, LTBP1, MCC,
MCPH1, MERTK, MESD, METAP2, MPHOSPH10, MPZ, MRPS2, MRTO4, MST1, MYO19, NAP1L1, NAP1L1P1, NES, NIPSNAP2, NLE1, NMD3, NOB1, NOP14, NPM1P43, NR4A2, NT5C3A, NT5C3AP1, NTSR1, OLA1, ORC5,
OSMR, P3H1, PABPC4, PAICS, PCOLCE, PDE2A, PHC2, PHLDA1, PLAU, PLEK2, PLEKHG4, PLK2, PMP22, POGLUT1, POGLUT3, POLR1E, POLR3D, PPARGC1A, PPP1R15A, PPP1R18, PRDM8, PRNP, PTHLH, PUM3, PWP1,
RABGGTB, RASSF9, RGCC, RGS10, RHBDF1, RIN1, RINL, RMP64, RP11-324J13.1, RPH3AL, RPN2, RPS2P5, RPUSD4, RRP15, RSL1D1, RTCA, SECISBP2, SEMA3A, SERPINE2, SERPINI1, SFR1, SH2B3, SHB, SHC1, SLC12A4,
SLC14A1, SLC16A9, SLC35F2, SLC38A2, SLC45A3, SLC4A11, SLC7A11, SLIT3, SMOX, SND1, SNUPN, SNURF, SPATA7, SPRY1, STAMBPL1, STEAP1, STEAP1B, STIM2, STN1, TARS3, TCEA1, TGFB1I1, TGFB2, THUMPD2, TIFA,
TINAGL1, TM4SF1, TMEM158, TMEM69, TNFRSF11B, TNFSF11, TOPBP1, TPP1, TRBC2, TRBV30, TRMT1, TSPAN4, TSR1, TTC9, TUBB8P6, TUSC3, TVP23B, UBA2, UCHL5, UTP25, VWA1, WDR43, ZNF146, ZNF280D, ZNF639
